# NSMCE3

Organism: Homo sapiens
Source: CM4AI KOLF21J CRISPRi Gene Perturbation Atlas, Harmonizome

Up-regulated genes (197):
ACRBP, AKR7A3, ALDH8A1, AMIGO1, ANGPTL4, ANKRD31, AP5S1, APOA1, AQP1, AQP4, ARHGAP20, ASCL5, ASIC4, ASNS, ASTL, ATP1B4, BCL7B, BHLHA15, BPIFB4, BTAF1, BTN1A1, C11orf96, C19orf73, C1orf167, CACNG1,
CAPSL, CCDC121, CCDC170, CCNI2, CD226, CD27, CDC42SE2, CFAP53, CHRNB2, CHRNE, CLNK, CLUL1, CNGA1, CNGB3, COL25A1, CPB1, CPLANE2, CSAG3, CTSO, CXADR, DEPP1, DLX3, DMRT1, DMRTB1, DNAH12,
DNAI1, DOCK11, DRC1, DYDC1, EIF3CL, EPCIP, ERVW-1, EXOC3L1, FAM107A, FAM193A, FAM228A, FGF10, FGR, FKBP10, FOXJ1, FXYD3, FZD9, GDPD3, GJA3, GJD2, GNA15, GNRHR, GOLGA8B, GOLGA8H, GPR179,
GPR37L1, GRM2, GYG2, HAGH, HAVCR1, HEPACAM, HGD, HKDC1, HS3ST3B1, HSPB9, HUNK, IFNGR2, IL19, ITK, ITLN2, IZUMO1, JMJD1C, KCNE2, KCNH3, KLHL1, KRT86, LOC124900192, LPA, LRRC45, LRRC66,
MAGEB17, MAGEC3, MAL, MICOS10-NBL1, MITF, MRPL30, MUSK, MYBL2, MYBPHL, MYT1L, NFAM1, NMBR, NPB, NUP43, NUTM1, OOSP3, OPALIN, OR2L3, OR52E5, OTOF, OXT, PAX5, PCDH20, PCDHB10, PCDHGA3,
PDE1B, PEX6, PKLR, PLET1, PLK5, PPP1R3D, PRDM13, PROX2, PSG3, PTGER2, PTGER4, PTGES3L, PTGFR, PTH1R, RAB36, RAB7B, RASGRF1, RFPL3, RIN1, RNF113B, ROR2, RPL10L, SAXO5, SEPTIN12, SFTPB,
SH2D1B, SHISA3, SIAH3, SIM2, SLA2, SLC52A1, SLC52A2, SLC9A2, SMIM24, SMURF1, SNAPIN, SPDYE3, SPON2, SREBF2, STKLD1, STX6, TACSTD2, TAF9B, TBC1D3L, TBX10, TBX20, TDRD10, TDRD9, TES, TFF2,
TGFB3, THTPA, TM4SF1, TMEM132D, TMEM215, TMEM31, TMOD4, TRIM47, TRPV5, TSPAN16, TSPAN5, TTLL2, TXLNB, UBE2QL1, UBQLNL, UTS2R, VEGFD, ZAP70, ZEB2, ZFP57, ZNF469, ZNF519
